# Sgc-7901 Transfected Enst00000431060 Shrna GSE112586 1

Organism: Homo sapiens
Source: Enrichr library RNAseq Automatic GEO Signatures Human
Set type: genes differentially expressed between conditions of a GEO RNA-seq study

Up-regulated or higher (250):
ABCG1, ABHD8, ABTB2, ACSS2, ACTN4, AHNAK2, AL513523.1, AL513523.2, ALDOC, AMIGO2, AMOTL1, AMOTL2, AP1M2, AP2A1, ARPC1B, ATP5F1E, ATP6V0B, AXL, BHLHE40, BRD4, C1orf198, CABLES1, CAVIN3, CD276, CD44,
CD82, CDCP1, CDKN2A, CEBPB, CHID1, CHPF, CHPF2, CLDN4, CNNM3, CNNM4, COL18A1, COL5A1, COL7A1, COLGALT1, CSDC2, CTSD, CYB5R3, CYP2S1, DAG1, DCAF15, DHCR7, DHRS3, DMPK, EEF1A2, EEF1AKMT1,
EEF2K, EEIG1, EFNA1, EHD2, EIF3CL, ELF3, ELF4, EMC10, EVA1A, EVI5L, FADS3, FANCG, FASN, FGF11, FLNA, FN1, FPGS, FZD2, GAL, GDPD5, GGT1, GIPC1, GNG11, GPR176, GPRC5B,
GPX1, GUK1, HCN2, HDAC5, HDAC7, HIP1R, HIPK3, HMOX1, HSD3B7, HSPB7, ICAM1, IER3, IFI27L2, IGFBP7, IL18, INAVA, INF2, INSIG1, ITGA3, ITGA5, ITGB5, JOSD2, JPH2, JUN, KDM6B,
KLC4, KRT18, KRT7, KRT8, KRT80, LBH, LGR6, LOXL2, LOXL4, LRP1, LRP10, LSS, MACROH2A1, MARCKS, MED15, MIR1199, MMP15, MMP2, MOGS, MRPL53, MRPS24, MSRB1, MT-ATP8, MT-CO2, MT-CO3,
MT-ND3, MT2A, MTATP6P1, MTHFR, MTRNR2L11, MTRNR2L8, MUC16, MVD, MVP, MYH9, NDRG1, NDUFA13, NIBAN2, NR4A1, NRARP, NSMF, NT5DC2, PACS2, PDCD7, PDGFB, PDLIM7, PEDS1-UBE2V1, PFKFB4, PHLDA3, PINK1,
PKN1, PLA2G6, PLIN3, PLK3, PLPPR3, PLXNB2, PPFIA4, PPP1R13L, PPP1R16A, PPP1R18, PRAG1, PRMT2IP, PRSS12, PSRC1, PTPRF, PTTG1IP, QPCTL, QSOX1, RAPGEF1, RELB, RHOB, RHOBTB2, RNPEPL1, ROMO1, RP11-599B13.6,
RP11-62J1.3, RPL39, RPS29, RTL8C, RUSC2, RXRB, S100A10, S100A2, SCARB1, SCD, SDF2L1, SERINC2, SERINC5, SERPINE1, SH3GL1, SHISA4, SHROOM3, SIDT2, SIVA1, SLC29A1, SLC2A1, SLC35F3, SLC35F6, SLC39A13, SLC49A4,
SLC75A1, SMIM11, SMPD1, SMPD2, SOX4, SOX7, SPOCD1, SPON2, SPRING1, SQSTM1, ST3GAL1, STIM1, STRA6, SYNGR2, TAPBP, TBC1D2, TEAD4, TFPI2, TGM2, TIMP2, TINAGL1, TJP3, TLN1, TMEM132A, TMEM256,
TMEM265, TMSB4X, TNFRSF12A, TNFRSF21, TNIP1, TNNC1, TOR4A, TPCN1, TRIM29, TRIM54, TSPAN17, ULK1, UNC13D, UPP1, UQCC5, UQCRQ, USP11, VAT1, VPS51, WASF2, WFS1, WIPF1, YIPF2, ZNF503, ZNF526

Down-regulated or lower (250):
AASDHPPT ACAT1 ADGRG6 ADH4 AFG3L1P AGK ALPI ANKRD13C AP3M1 AQR ARGLU1 ARL6IP1 ATP11B ATP1B3 ATP6V1E1 B4GALNT2 BIVM-ERCC5 BTN3A2 C4BPB C5orf22 CACNB4 CALM2P2 CAPZA1 CASK CASP9
CCDC144CP CCDC183 CCNL1 CCNT2 CCT5 CCT8 CD55 CDC23 CDK11A CDKN2AIP CEMP1 CERT1 CGA CHM CHUK CNBP CPE CTD-2410N18.5 CTH CTR9 CTSV CUL4A CUTC CYP2D6 DCTN6
DDX3X DDX5 DHX15 DHX9 DIS3L DLAT DNAJA1 DNAJC9 EEIG2 EIF4A2 EIF5 EPGN EREG FAM13B FAM156A FAXDC2 FBXO24 FBXO28 FGF7 GABBR1 GDI2 GFM1 GFM2 GPAM GPCPD1
GTF2IRD1P1 GTF3C3 GTPBP4 HERC4 HERC5 HIBADH HNRNPH1 HSD17B4 HSPA4 HSPA8 HSPA9 HTATSF1 IARS1 IFI44L IK INVS ITPR1 KLHL13 KLHL7 KMO L3MBTL1 LGR4 LRPPRC LRRC69 LTA4H
MAK16 MAT2A MCM6 MED1 MED23 METTL9 MFAP1 MGAT4C MMP25 MMUT MON2 MRPL35 MRPS10 MRS2 MSH6 MUC20 MYO1B MYOM3 NAA35 NAPB NCBP1 NCCRP1 NCOA3 NCOA4 NCOA7
NOL11 NOLC1 NPTX1 NR2C1 NUCLEOLIN NUP133 NUP160 NVL ORC5 OXCT1 PAICS PAQR3 PARG PARP9 PDCD4 PDCL PDE4D PDE7B PDGFA PHF6 PLCE1 PLCH2 PLEKHD1 PLK2 PLRG1
PMP22 PNPT1 POLA1 POLR2B PPARGC1A PPAT PPP1R8 PPP2CA PRC1 PRDX3 PRMT3 PRMT9 PTCD3 PTP4A1 PWP1 PZP RABGGTB RALGAPA1 RBFOX3 RBM4B RCN1 RGS2 RHOU RIMKLB RIMOC1
RNF145 RP11-438J1.1 RRM1 RRN3 SACM1L SAR1A SCAND3 SCLT1 SELENOI SF3A3 SF3B1 SGK1 SKP2 SLC16A1 SLC30A2 SLC7A2 SLC7A7 SMARCA1 SMU1 SOAT1 SRP54 SRSF5 SRSF6 SRSF7 ST8SIA4
STK17A SUPT16H TAF11 TARDBP TFRC TM4SF1 TMEFF1 TNFAIP3 TNNC2 TPPP TRA2B TRMT11 UBA2 UBA3 UBE2T UBQLN1 UBR5 UGDH UHRF2 UQCRC2 USF3 USH1C UTP14A UTP15 UTP20
VIRMA VPS45 VPS8 VWA8 WARS2 WDR3 WDR36 WDR44 WDR48 WWP1 XPO1 XPO4 XRCC5 YOD1 ZDHHC11 ZNF17 ZNF266 ZNF331 ZNF473 ZNF565 ZNF594 ZNF639 ZNF702P ZNF782 ZNF875

Study: GSE112586
